Gene set: CRCGN011_HEPG2_24H:O14
Species: Homo sapiens
Database: Harmonizome dataset Carcinogenome Chemical Perturbation Carcinogenicity Signatures
Description: tributyl phosphate 19.8 um perturbation at 24 h in HEPG2 (Carcinogenome)
Set type: small molecule perturbation
Association: gene-small molecule perturbation associations by differential expression of gene following small molecule perturbation
Measurement: gene expression by L1000 assay

Increased expression (27):
ZNF589 PNKP PPP1R13B ABCC5 STK10 SQOR STIMATE MYLK MAMLD1 NUDT9 DNAJB2 CCNF ADGRE5 SSBP2 TREM1 LOC122526780 DHDDS CRTAP NNT RXYLT1 CEP57 KCTD17 HSPA1A CHAMP1 NTAQ1
LARS1 EFCAB6

Decreased expression (22):
SLC35F2 HAT1 GDF15 IARS2 SCAND1 VAT1 TARBP1 ADI1 TLE1 DHRS7 SUPV3L1 ERC2 GNAS TM9SF3 CAB39 ASPA SNCA DYNC1I2 ZDHHC13 SP3 NUAK2 SREK1
